Organism: Mus musculus (genes given as human orthologs)
Source: ChEA3 benchmark signatures
Content: genes that go down after a single transcription factor is knocked out, knocked down or overexpressed (GEO study)

Genes (308):
HP, RBP1, NT5DC2, OXCT1, IFI27, LRRC8C, PRRX2, THOP1, DLK1, METTL9, RALBP1, SLC1A4, CXCL5, RSRP1, COL5A2, NBL1, TRIM28, TEX261, SSRP1, NISCH, RAB34, PFKL, HNRNPLL, TXNRD3, ADARB1,
PTTG1IP, ARHGEF25, GSR, TMEM160, SFRP1, JUND, RBM15, TAGLN2, SOCS2, FBLN2, PLPP3, RAC1, GSK3A, EN1, ETS2, SURF4, BDNF, CTSD, TNPO3, BRK1, ITM2C, ATRAID, CUL4A, RABAC1, NFIL3,
HNRNPD, G6PC3, WBP1L, SLC12A2, HACD3, TMEM165, UBE2R2, PABPN1, IGFBP6, AGPAT5, EIF5, ARL6IP5, GAS1, PTP4A2, SLC25A4, PTPN12, MAP1LC3B, ID2, IHH, CRTAP, TMED10, EIF1, PDCD4, CNPY2, CDC16,
LPAR1, PRPF6, ATG12, RPS24, PRDX5, ID3, SF3B6, SREBF1, SOD2, IL1R1, COG6, TSPAN9, CBX6, TPI1, PCDHGA10, RNF10, LAMP1, PCYOX1, NFKBIA, EXTL3, PPP1R14B, BMI1, PRKACB, TPT1, C4A,
APP, EMB, REV3L, LCN2, ITPK1, CD63, FAM3C, PLAC8, ID1, REXO2, VMP1, SLC44A1, H19, C12orf57, SLC6A6, RBM42, GNG10, RPL37A, SCP2, JUNB, SAA2, CSTB, SRRT, CTSA, PTPRN,
HINT1, IGF2, CTSB, SRSF5, RBM39, NPM3, ACAT2, KDM3A, TOP2A, HNRNPH1, NUCB1, PDHA1, TOP1, PKM, RPS11, PTGFR, SLC3A2, PTMS, POLR2F, BUD31, CTSL, IL13RA1, LAMP2, GALNT2, YWHAB,
UBE2I, FKBP8, H6PD, LRP1, TSPAN4, IGF2BP2, AP2A2, POLR2J, CLPTM1L, SPSB1, GABARAPL1, CTPS1, CAVIN3, IGF1R, IER3, MYH9, BSG, PMP22, VCP, ANAPC5, JAK1, GHRL, PTPN1, RNF149, MTCH1,
KLF5, RBFOX2, PISD, RPL41, NUDT4, PNP, GAS6, THRA, AUP1, ADH5, AP3S1, ATP1B3, TNIP1, NPC2, MBTPS1, SEM1, DYNC1H1, AEBP1, CCN4, SIDT2, LMO4, AKT1, EWSR1, MT2A, LUM,
ANXA6, UGDH, RHOU, BTG1, EBP, WDR1, FHDC1, MAF1, P4HA1, CPNE3, PTOV1, TMEM14C, FAM162A, DDX17, STIM1, CTDSP2, IL17RA, CAPNS1, TSEN34, OSMR, NDRG1, SF3B5, PNRC2, HSPA5, ATG16L1,
TMEM123, SOCS3, TPP1, SLC6A2, MAT2A, LAPTM4A, MICOS10, FTH1, EGLN2, PHLDA1, IGFBP4, CAPZB, SPARC, EHMT2, TBC1D1, MSRB1, SRSF2, SGPP1, NDUFV3, H2AZ2, PRSS23, GNG12, PGK1, ROMO1, FBL,
CAST, CDO1, UGCG, ZFR, PNRC1, IDH2, XDH, DBI, CFL1, SFRP2, COL4A1, COPB2, CALM1, SRSF6, DCN, ERRFI1, LDHA, AHNAK, LGALS3, LBP, RPL39L, ATP5F1E, PTX3, HSD17B11, DNAAF10,
DPM3, C3, TLE5, PDGFRA, GRSF1, HNRNPM, RCL1, SPHK1, SORBS1, MCL1, VKORC1, RBX1, IFITM3, ARGLU1, CHD4, MT1A, CLK1, ZMYND11, SAA3P, CD302, CXCL12, NR2F6, DDX21, AP1AR, S100A6,
SNHG1, ARPC1B, SAR1A, DCTN1, TNFRSF1A, RRAS, NAP1L1, RASA3

Experiment: PPARG OE MOUSE GSE2192 CREEDSID GENE 862 DOWN
